# PLK1 knockdown 96h HEPG2

Organism: Homo sapiens
Source: Enrichr library L1000 Kinase and GPCR Perturbations
Set type: genes differentially expressed after knockdown, knockout, mutation or overexpression of the named gene
Resource: https://clue.io/

Up-regulated or higher (300):
ANP32CP, RRP1B, WNT10B, ULBP1, FOXE3, MYRF, PDE6A, LDLR, XCR1, KNL1, DENND3, TUB, BFSP1, ST8SIA3, DENND1A, DLX4, ZNF552, ZNF614, HCG4B, RLBP1, FGF8, WNT1, IQSEC3, HTR1D, OR7E156P,
ARK2N, IGHMBP2, TRIM46, FKRP, KIR3DX1, DUSP21, CHRNB4, GSN-AS1, CXCL2, MPL, MOCS3, MTMR7, ME2, ZNF208, GNG13, ATXN8OS, PCSK6, GRIP1, CHAT, TMOD2, RBMS2, ZNF280B, RCVRN, ADRA1D, EFNA2,
GRID2, TEF, TACR1, STK3, UNC5C, CDK13, GALR2, ADAM20, AKAP8, IL33R, FOXP3, FCGR1A, RS1, ANGEL2, ZNF407, DLGAP1, LCOR, AP4S1, BPNT1, TAS2R7, LPAR4, PPRC1, DYRK1A, HES2, CDON,
FAM120C, ADRA1A, NCKIPSD, GCNT4, GRK2, PPCDC, CDH4, DCAKD, FAM193B, P2RY2, YY1, PLA2G2F, MRGBP, LRRN2, SHH, HCRTR1, POU6F2, RHEB, FER1L4, SCRT1, GABRR1, ADAM5, RRAGB, INVS, MAU2,
COL19A1, MTNR1B, SMURF1, AMELY, SHANK2, CACNA1E, NFYA, GATA2, TEX13A, DTNA, CACNA1F, ZXDB, SON, MUSK, GFRA3, VPS53, OR10H2, GRM7, STMN3, DUSP7, ATP8B3, CNGB3, TTC22, PTPN21, EP400,
FGF12, ZBTB33, TAPBP, SNED1, ANKS1B, SOX14, RPL39L, GLI2, KLF8, ITPKA, GABRB2, LOC100131510, UBE3A, KCNG1, FN3K, NPBWR2, TAF6L, B3GALT1, MIP, KIT, ST8SIA2, EDA, FRMPD4, PDZD7, VENTXP1,
TRAV8-3, PBOV1, SLC5A7, TLL2, TAF4, RBM12B-AS1, DPP3, PKD2L2, OR7E14P, MOS, MC3R, ASIC3, KCNC3, MTHFR, ZNF79, OTOF, FGF23, KCNQ3, CRCP, MS4A2, DGKE, LOC730227, PSG3, BSN, COQ6,
SLC14A2, SMAD4, ZSCAN5A, STIP1, ADAM18, EPS15L1, CRHR2, ELK4, VPS50, EHMT2, RUNX2, HCN4, RAB40A, PHAF1, ZNHIT2, RASGRP2, NR2C2, ZNF460, FOS, GRIN2D, TNNI3K, RGR, SH3TC2, CCZ1, IL17A,
IFT54, SACK1E, ADRB1, H2BC11, AFF3, PSG1, HEMK2, GALK1, LRRC3, PRPS1L1, HCRT, PPFIA1, TEX15, TGM5, ERN1, AP4M1, TCP11L1, HTR7P1, LMX1B, DIAPH2-AS1, AP4E1, ADAM22, KRT37, CBX2, TRMT44,
ADAMTSL4, TULP2, ADCY2, KIR2DS1, UPK2, PIWIL2, C6orf15, HTR2C, PPP2R2D, LOC57399, SIRT4, ELAC2, TMC7, LRAT, SLC39A9, BMP3, GRIN1, PBRM1, SERPINB10, PSMB5, IL5RA, IKZF5, PRX, STOML1, FLJ13224,
CLTCL1, HYAL4, PIDD1, CDH20, C5AR2, H2BC15, SYT5, KCNH1, TECTA, FSTL4, LOC100130741, CRYBA1, GNA13, PDE11A, HOXB8, KCNJ10, CLK3, SLC9A7, MGC13053, FOXN1, OR7C1, DDR1-DT, DHX16, ALOXE3, ULK4,
NPY2R, PAPOLB, SNAI1, EEA1, MTRF1L, KANSL3, TEX28, PVT1, DLX6, TYRO3, MED31, SP3P, CHRND, WNT8B, EPHB2, PRO2964, LMTK2, PDGFB, TRPC7, ZNF480, TBC1D22B, RABIF, FRMD1, OR52A1, BRSK2

Down-regulated or lower (300):
AAK1, ABCC8, ABCD2, ACSM1, ADCY8, AGGF1, AGO1, ALDH7A1, AMOT, ANKMY1, AP1AR, AP3B1, APAF1, APC, AQR, ARHGAP24, ARMCX4, ARR3, ASIC4, ATF7, ATOH1, ATP10A, AVPR2, B4GALT4, BAIAP2L2,
BCO1, BCORL1, BMP2K, BRD7P3, BRS3, BTN2A3P, C22orf31, C2CD5, C6orf47, CCDC25, CCR4, CCT8L2, CDH22, CEP162, CFAP410, CHRNG, CLDN14, CNOT4, CPLX2, CRHR1, CROCCP3, CSDE1, CTDSP2, CYP20A1, CYP2A7P1,
DCAF11, DCTN2, DDO, DDX49, DELE1, DHX57, DIS3, DNAJA3, DNASE2, DPF3, DYRK2, EEF1A1, EEF1AKMT2, EEF1AKMT3, EEF1G, ESR2, EVI5, F2RL3, FAM174B, FAM90A1, FLJ11710, FLJ20712, FOXJ2, FUT5, GAB1,
GABRA6, GAPDH, GFM1, GJA9, GOLGA1, GOLGA8G, GPR107, GPR132, GRM1, GRM6, GRN, GUCY2F, H2BC13, H6PD, HCRTR2, HFE, HNF1A, HNRNPK, HRH4, HTATSF1, IDH1, IFNA2, IFT38, IL21, ING4,
INSRR, JPH2, KCNA10, KCNJ13, KCNJ14, KCNJ9, KDM4C, KDM8, KLF12, KLF17P1, KRT3, KRT36, KRT8, LAP3, LILRA6, LIM2, LINC00474, LINC01963, LMAN2, LOC399904, LOC400084, LOC440792, LOC441204, LY6G6E, MAML3,
MAP3K13, MARCHF8, MARS1, MDM2, MEGF8, METTL1, METTL13, MFAP3, MGAT1, MGAT3, MOSPD2, MRPL19, MT4, MTCL2, MTOR, MUL1, MYO7B, NACA4P, NAGLU, NCR1, NCSTN, NENF, NEU2, NFKB2, NOL10,
NPAP1, NPAT, NSUN7, NTN3, OCLM, ODR4, OGG1, OR1F1, OR1F2P, OR6A2, OR7C2, OR7E19P, OR7E24, OS9, OXA1L, PARG, PCDHGA11, PCDHGB5, PDCD6, PHC3, PLAAT2, POU3F4, POU4F2, PPIA, PSPN,
PTPRJ, PUS7L, RAB3GAP2, RANBP10, RBP3, RECQL5, RENBP, REPS1, RFC1, RGS6, RNF185, RNF31, RNF40, RNLS, RNMT, RPL13, RPL13A, RPL19, RPL21, RPL23A, RPL23AP53, RPL27, RPL3, RPL30, RPL32,
RPL37, RPL39, RPL41, RPL7, RPL7A, RPL9, RPLP0, RPLP1, RPS10, RPS12, RPS13, RPS15, RPS16, RPS18, RPS19, RPS20, RPS23, RPS24, RPS27, RPS27A, RPS29, RPS3A, RPS4X, RPS6, RPS7,
RPSA, RPUSD2, RWDD3, SAMD14, SCN2B, SEC22B, SEC61B, SEMA6D, SF3A3, SGK2, SIK2, SIM1, SIRPB1, SLC22A14, SLC22A6, SLC24A1, SLC25A17, SLC49A3, SLC7A5, SMIM2, SNAPC4, SNRNP200, SNRPD3, SPACA1, SPATA6L,
SQSTM1, STUB1, SUMO1, SYF2, SYK, TAS2R4, TAS2R8, TAT, TBC1D30, TCL6, TEX261, TGDS, TM9SF2, TMCO1, TMEM212, TMEM39A, TMEM63A, TNKS, TNPO2, TPT1, TRADD, TREH, TRGV5, TSFM, TTC27,
TTC31, TUBB7P, TULP1, UFL1, UPF3A, VPS13D, VPS41, WDR55, WDR59, WDTC1, WRNIP1, XYLB, ZBP1, ZBTB14, ZHX3, ZNF14, ZNF155, ZNF221, ZNF222, ZNF224, ZNF234, ZNF638, ZNF696, ZNF771, ZNF778
